Silenced gene: RNF103
Species: Homo sapiens
Database: CM4AI KOLF21J CRISPRi Gene Perturbation Atlas, Harmonizome

Up-regulated genes (271):
AAMP, ABCA12, ABCB11, ABHD1, ACKR3, ACSS2, ACTL6A, ADAMTS16, ADAT3, ADRA1B, ADTRP, AIMP1, AJM1, AKR1B15, ALDH3A1, ANGPTL6, ANKRD20A1, AOC3, APOA1, ARGFX, ARHGDIB, ARHGEF15, ARSH, ATP5PD, AUP1,
AZIN2, BARX1, BEST3, BUD13, C10orf105, C11orf91, C19orf67, C22orf42, C6orf58, C8orf48, C9orf152, CACNG4, CAPN8, CCDC27, CCDC92, CCL25, CCR3, CCR8, CDCA8, CDH10, CHRDL1, CLDN15, CLEC4M, CLNK, CLRN1,
CLTRN, CNTN6, COLEC10, CRB1, CRTAP, CST7, CSTL1, CTSC, CXCL1, CYP2E1, DCLRE1C, DDX53, DDX6, DGAT2L6, DNAAF1, DSPP, EEFSEC, EFHB, EIF4A3, ERAP2, ERLN, EVPL, F5, FABP7, FAM216B,
FAM221B, FAM228A, FGF7, FGFR4, FIGNL2, FKBP6, FNDC9, FOXA1, FXYD2, GABRA6, GATA2, GCNT3, GFAP, GFI1B, GJA4, GOLGA5, GOLGA6L7, GPR143, GPR6, GRIN3B, GTF2IRD2, H3-7, H3C4, HEBP2, HIC1,
HJV, HLA-DQA1, HLF, HMGA2, HNRNPM, HSPB2, IDI2, IFI35, IHO1, IL11, IRX4, ISL2, JMJD8, KATNAL1, KAZALD1, KCNA6, KCNH4, KCNK5, KCNK9, KCNN4, KIAA1191, KIF4B, KLRK1, LCN10, LIPI,
LITAFD, LIX1, LMNTD1, LMO7, LOC124904411, LOC124906010, LORICRIN, LPO, LRCH4, LRG1, LRRC10B, LRRC63, LY6H, MAFK, MAGEA12, MAP3K7CL, MEDAG, MEOX1, METTL22, MIA3, MISP, MMP3, MPIG6B, MROH6, MRRF,
MSANTD1, MT1A, MYH7B, NAPSA, NAT2, NDST4, NEIL2, NEU4, NHERF4, NIPBL, NLRP14, NOTUM, NUTM1, OC90, OR14A16, ORMDL3, OSTN, OTOP2, OXER1, P2RX6, P2RX7, PACSIN1, PAGE4, PARVG, PAX5,
PCARE, PCDHGA11, PCDHGA2, PCP4L1, PDF, PIAS2, PIGZ, PIH1D2, PLA2G10, PLA2G15, PMF1, PNLDC1, PNMA8B, PNRC2, POTEJ, PPIL3, PROZ, PRR11, PRR15L, PRR22, PTGS1, RAB35, RAB40AL, RAG1, RASSF6,
RBL2, RBM39, RDH10, RGCC, RHBG, RHOXF2, RRAS, RSPO3, S100A14, SCNN1G, SEL1L2, SEMA3C, SERINC4, SFTA2, SIGLEC7, SIRPB2, SIX1, SLC10A4, SLC22A11, SLC26A7, SLC5A12, SLC6A18, SLC6A7, SLCO2B1, SLF2,
SLITRK3, SMIM31, SMOC1, SOSTDC1, SP5, SPACA7, SPACDR, SPAG4, SPATA9, SPATS1, SPDEF, STING1, STX8, SYCP2, SZRD1, TAF4, TAS2R46, TBATA, TBXA2R, TEX19, TG, TIPE2, TLE5, TMX1, TNKS2,
TP63, TPPP, TRIM29, TRIM31, TRPM8, TRPV5, UFSP1, UNC93B1, UPK3B, USP18, USP28, VTN, VWC2, VXN, WNT8B, WT1, ZBTB16, ZDHHC7, ZNF396, ZNF76, ZSCAN10
